APOA1
Homo sapiens, Harmonizome dataset CM4AI KOLF21J CRISPRi Gene Perturbation Atlas

apolipoprotein A-I. This gene encodes apolipoprotein A-I, which is the major protein component of high density lipoprotein (HDL) in plasma. The protein promotes cholesterol efflux from tissues to the liver for excretion, and it is a cofactor for lecithin cholesterolacyltransferase (LCAT) which is responsible for the formation of most plasma cholesteryl esters. This gene is closely linked with two other apolipoprotein genes on chromosome 11. Defects in this gene are associated with HDL deficiencies, including Tangier disease, and with systemic non-neuropathic amyloidosis. [provided by RefSeq, Jul 2008] (NCBI Entrez Gene Database, 335)

Set type: gene perturbation
Association: gene-gene perturbation associations by differential expression of gene A following perturbation of gene B
Measurement: gene expression by RNA-seq

Increased expression (245):
VIT, MAP3K7CL, SLC26A4, ROBO4, FBXL8, ADGRE3, SERPINA10, LRRTM4, SLC16A11, PRICKLE4, CYP2E1, PGAM4, ELF4, TARP, PCDHA3, TMEM229A, LIPM, RLBP1, OR2A1, ZRANB1, FAM3D, TBX21, PDILT, HNF4A, SRL,
TRIM15, FGL2, SPNS2, RGPD1, KHDC3L, TTLL2, FABP12, C8orf74, S100A2, NPIPA3, SPINK13, MUC20, CRYGN, UBA7, TMEM217, UGT1A8, SLC35G5, OSGIN1, ERN2, OR10A2, TMEM191C, PTH2, OPRL1, FAM86B2, SPINT3,
GBP1, TAS2R13, ERVFRD-1, OR9H1, MUCL3, CHCT1, NDUFAF8, H2BC3, BNIP5, HJV, MINAR1, LORICRIN, LOC122539214, OTOF, CD300LF, RAMACL, INSYN1, SPATA31G1, OR1R1, SPMIP9, TEKTL1, LY6S, TEX53, SMIM32, LITAFD,
FAM240C, FAM237A, REELD1, UBN2, VN1R1, MYOT, C1QL2, SH3TC2, PDE1B, NPNT, CACNA1S, CXCL16, SLC22A25, CD48, DAO, TNFRSF19, EXOC3L1, CCR3, RD3, MLN, MUSTN1, PROC, MYEOV, FAM228A, HTR3E,
ABCA9, METTL4, ABCB11, S100G, TNFRSF18, CETP, PLA2G4E, DES, NACA2, FNDC9, C1orf185, CCDC70, EFCAB3, ARR3, CTAGE9, GET4, PLA2G4D, PTGDR, ITPKA, AQP1, FGF16, ZPBP, STARD10, VTCN1, POTEI,
TEX29, EOMES, C9orf50, ETV3L, REST, FAIM2, AGAP2, DEFB135, ART4, SIGLEC15, B4GALNT1, VAV1, LY6G6D, SLC38A8, QRFP, SLCO2B1, UTS2R, KLHL41, ADAM12, CTRB1, TTC9B, CRHR1, PLA2G2C, GPR142, PPP1R14C,
KLK4, HK3, CD28, SLC39A12, NPPC, SPINT4, FGF9, FAM161B, RNASE1, MZB1, OR52N2, BTBD16, RBP4, SLC10A2, GPAT2, UPK1B, GALR3, SPX, ETV2, MPP4, OIT3, THEMIS, CYP27B1, ABCA4, NFE2,
OR51I2, GPRC5A, FRMPD1, GOLGA8H, SPNS3, RIIAD1, TMPRSS13, HTR4, GP5, EVI2A, GRAP2, ELMO2, SLC29A3, MESD, SEC61B, ZNF200, REC114, C20orf203, GTF2F2, TTLL1, SERTM1, ALDH8A1, BMP8B, OLFML2A, NELFE,
RDH11, YIF1A, PELO, NRDC, UBL3, H1-5, C14orf132, RUFY3, SLC25A3, TMCO1, PEDS1, RAE1, HKDC1, AMOTL1, KIAA1549, RPL35, CRB2, NDUFB10, USP45, ZDHHC5, SMARCA2, GUCD1, HNRNPK, CTNNA2, CLSPN,
RABL2B, GAREM1, MAML1, TMEM218, LSM10, TMEM167B, PLOD2, TUBE1, NDST1, SFR1, B3GNT2, RBM39, ACTN2, MEX3D, POLR1H, PPP6R3, USP31, ACER3, AGAP1, ZBTB9

Decreased expression (107):
- PVRIG (PVR related immunoglobulin domain containing)
- IRF8 (interferon regulatory factor 8)
- IL32 (interleukin 32)
- TEX38 (testis expressed 38)
- SPTLC3 (serine palmitoyltransferase long chain base subunit 3)
- BBS5 (Bardet-Biedl syndrome 5)
- FGF18 (fibroblast growth factor 18)
- MICAL2 (microtubule associated monooxygenase, calponin and LIM domain containing 2)
- BRDT (bromodomain testis associated)
- PIK3IP1 (phosphoinositide-3-kinase interacting protein 1)
- CDC20B (cell division cycle 20B)
- HCRT (hypocretin neuropeptide precursor)
- TNN (tenascin N)
- VPREB3 (V-set pre-B cell surrogate light chain 3)
- TIE1 (tyrosine kinase with immunoglobulin like and EGF like domains 1)
- AIFM3 (AIF family member 3)
- SULT1A3 (sulfotransferase family 1A member 3)
- COL8A1 (collagen type VIII alpha 1 chain)
- H2BC8 (H2B clustered histone 8)
- HCRTR2 (hypocretin receptor 2)
- TDRD1 (tudor domain containing 1)
- ARRDC2 (arrestin domain containing 2)
- PDZK1 (PDZ domain containing 1)
- GNRHR (gonadotropin releasing hormone receptor)
- TFPI (tissue factor pathway inhibitor)
- ITIH4 (inter-alpha-trypsin inhibitor heavy chain 4)
- CFAP57 (cilia and flagella associated protein 57)
- ULK1 (unc-51 like autophagy activating kinase 1)
- DGCR6 (DiGeorge syndrome critical region gene 6)
- PLEKHD1 (pleckstrin homology and coiled-coil domain containing D1)
- ALKAL1 (ALK and LTK ligand 1)
- DUSP9 (dual specificity phosphatase 9)
- ZMYM6 (zinc finger MYM-type containing 6)
- ITGA11 (integrin subunit alpha 11)
- IGSF23 (immunoglobulin superfamily member 23)
- HSD11B1 (hydroxysteroid 11-beta dehydrogenase 1)
- H3C13 (H3 clustered histone 13)
- PATL2 (PAT1 homolog 2)
- ITPR2 (inositol 1,4,5-trisphosphate receptor type 2)
- IL18 (interleukin 18)
- FRYL (FRY like transcription coactivator)
- ABO (ABO, alpha 1-3-N-acetylgalactosaminyltransferase and alpha 1-3-galactosyltransferase)
- WIF1 (Wnt inhibitory factor 1)
- ST7 (suppression of tumorigenicity 7)
- ATP8B2 (ATPase phospholipid transporting 8B2)
- LIN7C (lin-7 cell polarity scaffold C)
- MDGA2 (MAM domain containing glycosylphosphatidylinositol anchor 2)
- SMIM18 (small integral membrane protein 18)
- SNORC (secondary ossification center associated regulator of chondrocyte maturation)
- GTF2A1 (general transcription factor IIA subunit 1)
- DAZAP1 (DAZ associated protein 1)
- GATD3 (glutamine amidotransferase class 1 domain containing 3)
- ERRFI1 (ERBB receptor feedback inhibitor 1)
- PHLDA2 (pleckstrin homology like domain family A member 2)
- STARD8 (StAR related lipid transfer domain containing 8)
- UNC50 (unc-50 inner nuclear membrane RNA binding protein)
- ZNF232 (zinc finger protein 232)
- LRRC20 (leucine rich repeat containing 20)
- CCDC172 (coiled-coil domain containing 172)
- ZNF324 (zinc finger protein 324)
- IAPP (islet amyloid polypeptide)
- SAXO1 (stabilizer of axonemal microtubules 1)
- DTNA (dystrobrevin alpha)
- WDR33 (WD repeat domain 33)
- HIPK3 (homeodomain interacting protein kinase 3)
- WDR4 (WDR4 tRNA N7-guanosine methyltransferase non-catalytic subunit)
- LPCAT3 (lysophosphatidylcholine acyltransferase 3)
- RTN3 (reticulon 3)
- DAP (death associated protein)
- SARM1 (sterile alpha and TIR motif containing 1)
- HENMT1 (HEN methyltransferase 1)
- LAS1L (LAS1 like ribosome biogenesis factor)
- SLC7A11 (solute carrier family 7 member 11)
- MICALL1 (MICAL like 1)
- PAQR4 (progestin and adipoQ receptor family member 4)
- EFNA1 (ephrin A1)
- NALCN (sodium leak channel, non-selective)
- IFT38 (intraflagellar transport 38)
- OTUD5 (OTU deubiquitinase 5)
- RPS13 (ribosomal protein S13)
- ADAP2 (ArfGAP with dual PH domains 2)
- EFCAB11 (EF-hand calcium binding domain 11)
- ETAA1 (ETAA1 activator of ATR kinase)
- ADCY6 (adenylate cyclase 6)
- CRKL (CRK like proto-oncogene, adaptor protein)
- CCDC150 (coiled-coil domain containing 150)
- LRRC27 (leucine rich repeat containing 27)
- TRPM3 (transient receptor potential cation channel subfamily M member 3)
- MFHAS1 (multifunctional ROCO family signaling regulator 1)
- SEMA6C (semaphorin 6C)
- BCAR3 (BCAR3 adaptor protein, NSP family member)
- ADGRL3 (adhesion G protein-coupled receptor L3)
- RPL41 (ribosomal protein L41)
- TNNT2 (troponin T2, cardiac type)
- ACSL4 (acyl-CoA synthetase long chain family member 4)
- NIPA1 (NIPA magnesium transporter 1)
- AGER (advanced glycosylation end-product specific receptor)
- FBXO32 (F-box protein 32)
- ZDHHC21 (zDHHC palmitoyltransferase 21)
- NHLH2 (nescient helix-loop-helix 2)
- MAPT (microtubule associated protein tau)
- MOB3C (MOB kinase activator 3C)
- ABHD14B (abhydrolase domain containing 14B)
- RPS12 (ribosomal protein S12)
- FANCD2OS (FANCD2 opposite strand)
- CDK15 (cyclin dependent kinase 15)
- WDR3 (WD repeat domain 3)
